Organism: Homo sapiens
Source: Harmonizome dataset LINCS L1000 CMAP Signatures of Differentially Expressed Genes for Small Molecules
Set type: small molecule perturbation
Association: gene-small molecule associations by differential expression of gene following small molecule perturbation
Measurement: gene expression by L1000 assay

Increased expression (72):
1060P11.3, ARF4, ATF3, ATP6V1D, BNIP3, CALU, CBLB, CCL20, CD24, CHI3L1, CLDND1, COL1A1, COPA, COPB2, CXCL8, DDIT3, DDIT4, DHCR24, DNAJB9, DNAJC6, DUSP5, EIF2AK3, ENO2, GOLT1B, GPNMB,
GUSBP11, HERPUD1, HILPDA, HSPA13, IDI1, IGHD, IGHM, IGKC, IGKV3-20, IGL, IGLJ3, IGLL3P, INSIG1, JCHAIN, KDELR3, LCN2, LDLR, MAFF, MAP1LC3B, MSMO1, MXI1, MZB1, NEAT1, NPC1, NPRL2,
OLFM4, PGK1, PHGDH, POU2AF1, PTPRD, RRAGD, SCD, SEL1L, SERINC5, SLC2A3, SLC7A11, SLC7A5, SQLE, SQSTM1, STC2, TMEM45A, TPD52, TRIB3, UFM1, VEGFA, WIPI1, XBP1

Decreased expression (36):
- ADH1B (alcohol dehydrogenase 1B (class I), beta polypeptide)
- AKAP7 (A-kinase anchoring protein 7)
- ASAP2 (ArfGAP with SH3 domain, ankyrin repeat and PH domain 2)
- BCL11B (BCL11 transcription factor B)
- CD93 (CD93 molecule)
- CDC25A (cell division cycle 25A)
- CENPA (centromere protein A)
- COL3A1 (collagen type III alpha 1 chain)
- CTSH (cathepsin H)
- DKK1 (dickkopf Wnt signaling pathway inhibitor 1)
- GCH1 (GTP cyclohydrolase 1)
- H4C3 (H4 clustered histone 3)
- HNMT (histamine N-methyltransferase)
- HOXC6 (homeobox C6)
- HSPB1 (heat shock protein family B (small) member 1)
- HSPH1 (heat shock protein family H (Hsp110) member 1)
- ID1 (inhibitor of DNA binding 1)
- KIF20A (kinesin family member 20A)
- LY6E (lymphocyte antigen 6 family member E)
- LYZ (lysozyme)
- MECOM (MDS1 and EVI1 complex locus)
- MGP (matrix Gla protein)
- NFIB (nuclear factor I B)
- NPY1R (neuropeptide Y receptor Y1)
- NR2F2 (nuclear receptor subfamily 2 group F member 2)
- PBK (PDZ binding kinase)
- PLAC8 (placenta associated 8)
- POSTN (periostin)
- PPP1R1A (protein phosphatase 1 regulatory inhibitor subunit 1A)
- RGS2 (regulator of G protein signaling 2)
- RXYLT1 (ribitol xylosyltransferase 1)
- SERPING1 (serpin family G member 1)
- STMN1 (stathmin 1)
- TGFBR2 (transforming growth factor beta receptor 2)
- TRIM14 (tripartite motif containing 14)
- TSPAN8 (tetraspanin 8)

Gene list: BRD-K10207760_Lasalocid sodium salt_PC3_24.0_h_10.0_um
